Mutations Pten Apc Tgfbr2 GSE108017 1
Mus musculus, Enrichr library RNAseq Automatic GEO Signatures Mouse

Study: GSE108017
Set type: genes differentially expressed between conditions of a GEO RNA-seq study

Up-regulated or higher (250):
2200002D01Rik, 5031439G07Rik, Abcc1, Actb, Adam10, Adam8, Adcy3, Adgre5, Adm2, AI607873, Ajuba, Aldh1a3, Als2cl, Ammecr1, Ankk1, Ankrd50, Anxa1, Anxa2, App, Arg1, Arhgap27, Arhgef17, Arhgef2, Arl4c, Bnc1,
Asprv1, Atp10a, Atp8b2, Avpi1, Axin2, Axl, B4galt5, Bhlhe40, Bok, Capg, Card10, Casp14, Cavin1, Ccnd1, Cd14, Cd276, Cd38, Cd44, Cd9, Cdh3, Cdkn2a, Cdkn2b, Ceacam19, Cebpb, Celsr1,
Clca2, Clic1, Cnn2, Col18a1, Cpe, Cpne2, Crybg2, Cxcl16, Cxcl5, Ddi2, Dkk2, Dusp4, Dusp7, Dzip1l, Ece1, Ecm1, Efnb1, Egfr, Egln3, Eif6, Eml3, Endod1, Epha2, Erf, Fbxw9,
Fes, Fhl2, Fpr1, Fscn1, Furin, Fzd7, Gcnt2, Gipc1, Gja1, Gjb4, Gjb6, Gm8439, Gpc1, Gpx2, Gsto1, Gsr, Hif1a, Hoxa9, Hrnr, Hs3st1, Ier5, Ier5l, Ifi202b, Ifngr1, Igfbp3,
Igsf3, Igsf9, Il1b, Il36a, Il4ra, Inava, Irak2, Itga6, Itgav, Itgb1, Itgb4, Itgb6, Junb, Elk3, Kctd11, Klf10, Klf13, Kprp, Kremen1, Krt17, Krt34, Krt4, Lad1, Lamb3, Lce1a2,
Lce1b, Lce1c, Lce1d, Lce1f, Lce1g, Lce1h, Lce1i, Lce1l, Lgals3, Ltb4r1, Ltf, Mab21l3, Mab21l4, Mal, Mall, Map4k4, Mapkapk3, Marcks, Mast4, Mboat1, Midn, Mmp14, Mpzl2, Mroh3, Msn,
Mst1r, Mxd1, Myo1b, Myof, Nectin1, Nectin4, Net1, Ociad2, Odaph, Osbpl3, P2ry6, Pak6, Pard6g, Pfkp, Pglyrp3, Piezo1, Pin4-ps, Pitpnc1, Pak1, Plau, Plekha1, Plekha2, Plk2, Plscr3, Plxna1,
Plxna2, Plxnb1, Plxnb2, Pmepa1, Ppl, Pros1, Prr13, Psca, Ptbp3, Ptgs1, Ptk7, Ptprs, Rarg, Rasgef1b, Rbms1, Reep4, Resf1, Rgs12, Rhbdf2, Rin1, Rptn, S100a10, S100a11, S100a14, Sack1e,
Samd9l, Sbno2, Sdc1, Sema3c, Sema3f, Serpina3i, Sfn, Sh3bp1, Sh3bp2, Sh3kbp1, Sik1, Slc22a15, Gda, Slc35d1, Slco5a1, Slfn4, Smc4, Smim15, Sox4, Sp6, Srd5a1, Srgn, St3gal1, Stom, Ston2,
Stra6, Styk1, Synpo, Tagln2, Tbc1d2b, Tcf4, Tcirg1, Tet2, Tfrc, Tmc5, Tmem40, Tmem43, Tmem45b, Tnfrsf10b, Tnfrsf11b, Tpm4, Trim16, Trim35, Trim59, Trpm6, Tubb5, Vangl1, Wnt10a, Zfp36l2, Zfp385a

Down-regulated or lower (250):
Spin2-ps1, Amd1, Acrbp, Mapk9, Anxa4, Cdcp3, Cryl1, Aldh1a7, Ctnnal1, Plcb4, Exoc7, Slc7a4, Gpam, Irx2, Synj2, Spcs2, Srp54a, Zdhhc24, Mxd4, Tango2, Pdk2, Asl, Smim1, Ica1, Rxrg,
Tram1, Elp2, Gpr155, Mme, Csad, Timm17b, Galk1, Traf3ip2, Tmem64, Gm14288, P2rx2, Gstm2, Phgdh, Tmem38a, Cnot11, Nucb1, Uggt1, G3bp2, Naxd, Spin2d, Dop1b, Abhd14b, Osbp, Plce1, Macrod1,
Maged1, Hmgcl, Dbt, Slc1a5, Bmpr1b, Sec23b, Adk, Sel1l3, Fpgs, Spink1, Atp9a, Slc37a4, Pgrmc2, Rab39b, Rev3l, Edem2, Phyh, Hdac9, Golgb1, Aldh6a1, Pgm3, Rragd, Srm, Sec62, Fam174b,
Prlr, Sec61b, Rcn1, Prdx6, BC003331, Tars3, Rgs2, Isoc2a, Rpn2, Dcxr, Rnf130, Smco4, Srpra, Copz2, Rnf185, Timp4, Mansc1, Agpat3, Atp2c2, Cib4, Pccb, Gm14542, Mlycd, Akap17b, Hsdl2,
Cited4, Cul9, Cry2, Arg2, Tent5a, Psmd5, Gstt2, Snd1, Pim3, BB114814, Amt, Tmem59, Azgp1, Klf15, Ccdc92, Ncaph, Plekhd1, Fam3a, Cyb561, Slc12a2, Sgpp1, Serp1, Nsmce3, Pomgnt2, Gucd1,
Slain1, Slc46a1, Lurap1l, Tbc1d9b, Tex24, Ormdl3, Sil1, Copa, Cab39l, Slc33a1, Pdzk1, Mpc1, Zfyve21, Srp54b, Slc31a1, Il11ra1, Ficd, Selenos, Txndc11, Tmem248, Doc2b, Clstn1, Rnf115, Pxylp1, Trp53bp2,
Sar1b, Slc38a1, Cdk19, Slc25a16, Gne, Saraf, Abo, Mmut, Ndufa1, Krtcap2, Tcta, Erlec1, Adi1, Lman1, MARC2, Syt7, Scd1, Usp33, Smim14, Zdhhc14, Cad, Entrep2, 9530002B09Rik, Spin2g, Ddrgk1,
Amigo1, Fuca1, Pla2g12a, Vmac, Yipf6, Cxxc4, Rrm2b, Iftap, Osbpl1a, Arfip2, Gm14349, Slc9a2, Prkca, Ago4, Cmtm8, Spin2f, Ogfod3, Lrrc52, Fkbp5, Mturn, Dnajc3, Fbxo31, Agtr1a, Odc1, Bhlha15,
Araf, Slc25a33, Slc26a4, Zfyve27, Iqgap2, Mat2a, Sbp, Tob1, Hacd2, Mccc2, Egf, C1galt1c1, Spin2-ps2, Akr1c13, St3gal3, Slc39a9, Cbr1, Sppl2a, Myo5c, Lmf1, Cldn10, Sec11c, Gpd1, Fam98a, Cdk5rap3,
Aldh7a1, Med22, Rcn2, Os9, Acadsb, Hoxb13, Depdc5, Slc25a23, Lyrm9, Tesk2, Ccbe1, Gstk1, Pgap2, Elapor1, Ctsf, Cope, Decr2, Uso1, Spdef, Scfd1, Chpt1, Casz1, Usp16, Rab3a, Surf6
